Organism: Homo sapiens
Source: Harmonizome dataset NIBR DRUG-seq U2OS MoA Box Gene Expression Profiles
Set type: drug perturbation
Association: gene-drug perturbation associations by differential expression of gene following drug perturbation
Measurement: gene expression by RNA-seq

Increased expression (11):
- FKBP1A (FKBP prolyl isomerase 1A)
- VIM (vimentin)
- RPL27A (ribosomal protein L27a)
- RPL37 (ribosomal protein L37)
- ZSWIM5 (zinc finger SWIM-type containing 5)
- FRG2 (FSHD region gene 2)
- THOC6 (THO complex subunit 6)
- ANAPC11 (anaphase promoting complex subunit 11)
- ESAM (endothelial cell adhesion molecule)
- RPS16 (ribosomal protein S16)
- TYMS (thymidylate synthetase)

Decreased expression (1):
PPP1CA

Gene set: CC-05-MK46_0.01uM
Dose=0.01uM, (RS)-4-Carboxy-3-hydroxyphenylglycine (Novartis, 1297)
Link: https://pubchem.ncbi.nlm.nih.gov/compound/1297
